Gene set: BRD-K15291808
Species: Homo sapiens
Database: Harmonizome dataset LINCS L1000 CMAP Chemical Perturbation Consensus Signatures
Set type: small molecule perturbation
Association: gene-small molecule associations by differential expression of gene following small molecule perturbation
Measurement: gene expression by L1000 assay

Increased expression (201):
SEM1 ADH5 ATP10B OR2H1 CLDN1 GCNT4 C7 SPIN1 MTERF3 IL15 ATG3 CRHBP IL36G UFM1 FOXA2 SUCLA2 CDYL CALB1 EIF3J HTR1F CFL1 DEFB4A H2AZ2 PSMD5 VGLL3
CDH8 RTRAF GADD45A MGAT2 TGM1 ASCC3 ATP5PB EEF1E1 TRIAP1 CDC42EP3 MEIS1 SOX15 AGGF1 METAP1 EIF2S1 FUT8 SOCS2 FAM30A KHDRBS2 TSLIG3A COIL CAPZA1 FGL1 MCC MRPS31
SLC19A4P SRP9 ALG5 RPS27L CLDN16 NEDD4 TMSB4Y CSTF3 CHRM3 AASDHPPT SERPING1 AADAC STAP2 SH3PXD2A THOC7 TNFRSF8 MRPL33 CETN3 PRPF38B F9 HMGXB4 EBI3 NPR1 RAP1A KNG1
APOBEC3A STRN3 APCS FKBP3 TASL ALPP WWC2 SLAMF7 AOX1 STK17B SLC38A4 TNFRSF17 RTF1 KCNB2 TFB2M GPALPP1 TAF2 FETUB CPN2 AOPEP ACYP1 PSMA3 ACTR10 NARS2 FUT1
HINT1 PTGER2 WNT2B BAAT ADH1B TYMS EIF1AY SNX7 TRIM22 TSHZ2 FASTKD3 SLC35A5 LIMK2 KCNH6 CYP4F2 PSG1 SEH1L SKP2 INSL3 GUCY1B1 TXNL1 NRG1 TTTY15 TIMM17B TIMM17A
GGH RDH14 NOAZFP MRPL22 IBA57 CREB3L1 SLC10A1 CD47 RPS24 CCNG1 RPS7 TNFSF4 SARS1 MRPS22 EBAG9 CDKN3 DHFR PPP2R2B WASHC3 ZZZ3 VCPKMT PSMA5 STK4 NOL11 CFHR4
PEX5L CDC14A LAMC2 PPIP5K2 ROCK1 TLR7 SLC25A32 PACS1 WDR3 LUC7L2 SET UTP11 CKAP2 DSG3 FKTN AFM HTR2A PKD1L1-AS1 MGAT3 FHOD3 SMYD2 MRPL13 NPR3 MEST DYNC1LI1
SRSF4 HAO1 CCND1 TTR TBCCD1 CLEC1B EPS15 PSMD7 CSNK1G3 CSDE1 PRRC1 LRRC8D DOK5 FFAR3 RDH11 EIF2B2 P2RX1 TEFM C1D ANKRD53 KCNMB2 AQP9 PTPN2 DHX15 ST7L
BMAL2

Decreased expression (179):
SLC16A6, CIB1, SULT1A2, NINL, IKBKE, KIF5C, SULT1A1, POR, STX4, LYZ, GRIA2, RNF40, GAK, STARD3, RHPN1-AS1, APBA2, PARP12, CD83, PRR13, ADTRP, ACO1, MCOLN3, TCIRG1, SNTA1, MSX1,
SLC25A1, APLP2, DNMBP, PHKA1, PLP2, SLC2A11, RNFT2, TMED3, SLC26A10P, ATP6V1F, TXNRD3, CS, CSNK1D, GABRB1, APOE, DCT, INPP5K, PEX11A, KYNU, ZNF280A, CRAT, STK39, USP36, CHMP1A, SIDT1,
GTF3C1, RETREG1, LONRF3, ATP1B2, RNF216, VPS9D1, MIR9-1HG, QSOX1, POLE, SLIT1, ARSB, SPG7, CLN3, CT55, TMBIM6, RALGAPB, KLRB1, IQCK, GLOD4, LTF, PCNT, SLCO1C1, ATP13A1, SPHK1, TUBGCP2,
GSPT1, GGA2, TRRAP, CLEC16A, MAGEB2, NMB, CFAP44, LITAF, IFT122, ADCY2, HGSNAT, MDK, HPCAL1, PTPRF, LAMA1, PLEKHA1, SLC4A4, PFKP, IL10RA, HIP1R, B3GALT5, RAMP3, LOC283683, ADGRL3, TMEM51,
DCLK2, GALNT12, HLA-C, PLXNA3, SH3BGRL3, BTRC, MYL1, CROCCP2, PPP1R7, SFMBT1, AKAP12, TSPAN9, LYPLA2, STAB2, ILF3, AP5Z1, CUL9, PLEKHB1, COL9A3, TTC21B, TAX1BP1, NOD1, BCR, CTSA, USP11,
PDK3, HLA-F, GSTT2, CD63, ENTREP1, OAZ3, MARK2, G6PD, TCF7L1, POM121L9P, KRT33B, CD6, CDKL5, KLHL22, GUCY2D, CITED1, GAL, EPB41L5, FAR2, TMEM255A, DCP1A, AZU1, MAPK1, ATG4B, ATP6V0E2,
FAM114A1, GPS1, SUSD5, TRADD, RNF41, CYB561D2, CD180, MGP, NUDT18, MAP3K3, DEFA4, EIF2AK2, IGSF1, ACTR3B, LPCAT1, FCGBP, ISG20, NELL2, PRKCZ, RPL13P5, PPIL2, CPE, GALNS, ARHGEF4, PLOD1,
LYST, NCAM1, BCL7A, GABBR1
